Modules of co-essential genes from genome-wide CRISPR screens of cancer cell lines (Wainberg and others, 2021)
Organism: Homo sapiens

Module 1840 (enriched for protein N-linked glycosylation via asparagine): OST4, SIRT6, STT3A, TMPRSS5, WT1
Module 1841 (enriched for response to zinc ion): AGBL5, ALK, APOB, ATRAID, C2orf16, C2orf70, CCDC121, CRIM1, DPYSL5, DTNB, EMILIN1, FNDC4, FOSL2, GAREML, GCKR, HS1BP3, IFT172, KHK, KRTCAP3, LBH, MAPRE3, MSH2, OTOF, PLB1, RBKS, RHOB, SLC30A3, TP53I3, TRIM54, XDH, ZNF512
Module 1842 (enriched for negative regulation of viral genome replication): ACACB, ALDH1L2, ANKRD13A, CCDC38, CUX2, EID3, FAM109A, IFT81, LTA4H, NR2C1, OAS1, OASL, PMCH, RITA1, RPH3A, TCTN1, TCTN2, TMEM116, TMEM119, UBE3B, XIRP2
Module 1843 (enriched for glycogen metabolic process): CCT2, CCT4, FOXK1, GSK3A, GSK3B, GSKIP, RANBP3, UBALD1, UBALD2, XPO1
Module 1844 (enriched for mRNA 3'-end processing): ALYREF, API5, DDX39A, DDX39B, RBM33, SARNP, THOC5, THOC6, THOC7, XPO4
Module 1845 (enriched for regulation of Wnt signaling pathway): CBFB, LEF1, RUNX1, STYX, YBX1
Module 1846 (enriched for positive regulation of protein insertion into mitochondrial membrane involved in apoptotic signaling pathway): DAPK3, LUZP1, MPRIP, MYH9, MYL12B, MYL6, PAWR, ROCK1, ROCK2, SPECC1L, YWHAB, YWHAE, YWHAG, YWHAH, YWHAQ, YWHAZ
Module 1847 (enriched for cation channel activity): ABCB11, B3GALT1, BBS5, CRYGA, ERMN, MBD5, METAP1D, METTL5, RAPGEF4, RSPH10B, SCN1A, SCN7A, TANK, ZAK
Module 1848: ATAD3C, DCD, ETV2, IVL, NECAP1, ZBBX
Module 1849: CCDC90B, FBXO43, SKOR2, TOMM40L, WDR16, ZBED4
Module 1850: ABCC8, C11orf16, EVL, FSBP, UBQLNL, ZBTB37
Module 1851 (enriched for inactivation of MAPK activity): CBL, GATA2, HMX3, LMO2, LZTR1, MEIS2, NF1, PBX2, SHOC2, SOS1, SPRED1, SPRED2
Module 1852 (enriched for single-stranded RNA binding): ILF2, ILF3, MGEA5, NUP155, ZC3H10, ZFR
Module 1853 (enriched for meiotic cell cycle): A4GALT, ACR, ADM2, ADORA2A, AIFM3, ANKRD54, APOBEC3A, APOBEC3D, APOBEC3G, APOL1, APOL5, ARHGAP8, ATP5L2, BAIAP2L2, C22orf23, C22orf31, C22orf46, CACNA1I, CBX6, CBY1, CCDC157, CHADL, CRELD2, CSDC2, CYB5R3, CYTH4, DESI1, DMC1, DNAL4, DRICH1, EFCAB6, EMID1, FBLN1, FOXRED2, GAL3ST1, GATSL3, HMGXB4, HMOX1, HORMAD2, HPS1, IFT27, ISX, JOSD1, KCTD17, KDELR3, KIAA0930, LGALS2, LIF, LMF2, LRRC75B, MAPK11, MB, MCHR1, MEI1, MFNG, MGAT3, MICALL1, MKL1, NCF4, NIPSNAP1, NPTXR, OSBP2, PHF21B, PICK1, PKDREJ, PLA2G3, PMM1, POLDIP3, PVALB, RAC2, RASD2, RFPL2, RFPL3, RGL4, RNF185, RNF215, SEC14L2, SEC14L3, SEC14L6, SELM, SEPT3, SEPT5, SERHL2, SGSM1, SH3BP1, SLC16A8, SLC25A17, SLC5A1, SMDT1, SULT4A1, SUN2, SUSD2, SYNGR1, TAB1, TCF20, TEF, TEX33, TMPRSS6, TNRC6B, TRIOBP, TRMU, TTLL12, UPB1, UPK3A, WBP2NL, ZC3H7B, ZDHHC8, ZNF74
Module 1854 (enriched for tRNA processing): ADAT1, BIRC5, MMD, PMCH, ZCCHC14
Module 1855 (enriched for RNA catabolic process): AVEN, DIS3L, DIS3L2, FOCAD, HBS1L, IKZF3, MAML1, NEMF, PELO, SKIV2L, TTC37, ZCCHC6
Module 1856 (enriched for structural constituent of eye lens): ACADL, ADAM23, C2orf80, CHPF, CPO, CRYGA, CRYGB, CRYGC, CTLA4, FAM134A, FBXO36, IDH1, LANCL1, PTH2R, TMEM194B, TMEM237, TNP1, TRAK2, VIL1, ZFAND2B
Module 1857 (enriched for telomerase RNA binding): ADAR, PRKRA, RBM7, XRN1, ZC3H4, ZFC3H1
Module 1858 (enriched for PcG protein complex): ABCA6, DLAT, POTEC, SLC25A1, ZFP42
Module 1859: B3GALT1, ERMN, LGALS12, OR5M8, PDZRN4, SCN7A, TRIM47, ZIC1
Module 1860 (enriched for dopaminergic neuron differentiation): LMX1A, MMAB, RASA4, SHROOM1, SSC4D, ZIC4
Module 1861 (enriched for steroid binding): ABHD16A, ESRRA, GPR137, PPP1R14B, SPR, ZNF106
Module 1862 (enriched for ribosomal large subunit biogenesis): ABCE1, ANAPC10, LSM5, MAD2L1, NSA2, NUF2, PES1, POLR1B, PSMA4, RARS, RPF2, RPL18, RPL5, RTFDC1, SKP1, SRP54, TTK, USP39, WDR33
Module 1863 (enriched for interferon-gamma-mediated signaling pathway): ACACB, ACADS, ALDH1L2, ANKRD13A, BTBD11, C12orf42, CCDC38, CCDC63, CHST11, CUX2, DAO, EID3, FAM109A, FAM71C, FBXW8, HVCN1, KSR2, MPHOSPH9, MYL2, OAS1, OAS2, OASL, RFX4, RITA1, RPH3A, SLC5A8, TBX5, TMEM116, TMEM119, TMEM263, UBE3B
Module 1864 (enriched for nucleosome binding): BPTF, FAM60A, SMARCA5, ZNF148, ZNF281
Module 1865: CBWD6, CNIH4, FAM90A1, MTRNR2L2, NBEAL1, NPIPB6, POTEG, PPIAL4G, TBC1D3, ZNF254, ZNF317, ZNF486, ZNF506, ZNF728
Module 1866 (enriched for regulation of transcription by RNA polymerase II): BRSK1, CGB2, COX6B2, DNAAF3, EMC10, EPN1, FCAR, FPR3, ISOC2, KIR2DL1, KLK3, LAIR1, LAIR2, LENG9, LILRA2, LILRB5, NAPSA, NLRP11, NLRP13, NLRP4, NLRP5, NLRP9, PEG3, PPP1R12C, PTPRH, SHISA7, SIGLEC5, SIGLEC8, SMIM17, SSC5D, TMEM150B, TNNI3, VN1R1, VN1R4, VSIG10L, VSTM1, ZFP28, ZIM3, ZNF135, ZNF160, ZNF175, ZNF264, ZNF28, ZNF304, ZNF320, ZNF324B, ZNF415, ZNF417, ZNF432, ZNF460, ZNF524, ZNF528, ZNF534, ZNF577, ZNF579, ZNF581, ZNF587, ZNF610, ZNF649, ZNF665, ZNF667, ZNF701, ZNF766, ZNF784, ZNF787, ZNF816, ZNF865, ZNF880, ZSCAN5B
Module 1867 (enriched for positive regulation of cell-matrix adhesion): EMP2, LPIN1, OR1M1, USP29, ZNF331, ZNF772
Module 1868: MAN2A2, SLC7A11, TM6SF1, TMEM14B, VSTM1, ZNF354B, ZNF765
Module 1869 (enriched for positive regulation of Rho protein signal transduction): ACOT12, ANKRD31, ANKRD34B, ANKRD55, ARHGEF28, ARSB, ARSK, ATG10, ATP6AP1L, BHMT, BHMT2, C5orf64, CAST, CD180, CMYA5, CRHBP, DMGDH, F2R, F2RL2, FAM151B, FAM169A, FAM81B, FST, GAPT, GPR98, GZMK, IL31RA, ITGA2, JMY, LYSMD3, MIER3, NDUFAF2, NDUFS4, PCSK1, PPAP2A, RAB3C, SETD9, SGTB, SMIM15, SPATA9, SPZ1, TRIM23, VCAN, ZNF366
Module 1870 (enriched for peptide cross-linking): BST1, C5orf38, LCE1B, SPRR2E, ZNF419
Module 1871 (enriched for WW domain binding): CENPK, ITIH1, KIF20B, OR6B3, TMEM231, ZNF426
Module 1872 (enriched for plasma membrane raft): ASTN2, PRKACA, RAB11B, SRRM4, ZNF429
Module 1873 (enriched for PcG protein complex): ALG10B, CELA3A, PHC2, ZNF552, ZNF813
Module 1874: ACSBG2, ADAMTS10, AES, ANKRD24, APC2, ATCAY, C19orf10, C19orf26, C3, CATSPERD, CELF5, CERS4, CSNK1G2, CTXN1, DENND1C, DIRAS1, EMR1, FBN3, FUT3, FUT5, FUT6, HSD11B1L, KDM4B, KISS1R, MOB3A, MPND, MUM1, NMRK2, NRTN, OR7G1, P2RY11, PEX11G, PLIN3, PLIN4, PSPN, RFX2, SAFB2, SCAMP4, SEMA6B, SGTA, SHD, SLC39A3, TJP3, TNFSF14, TRIP10, UBXN6, UQCR11, VAV1, ZNF554, ZNF555, ZNF556, ZNF77
Module 1875 (enriched for negative regulation of gene expression, epigenetic): DNMT1, KLF16, MNT, ZNF600
Module 1876 (enriched for structural constituent of eye lens): ABCB6, ASIC4, CASP10, CPO, CRYGA, CRYGB, CTDSP1, CXCR2, ERBB4, FAM134A, FBXO36, GPBAR1, LANCL1, MARCH4, MOGAT1, MREG, OBSL1, PECR, PNKD, SLC11A1, TMBIM1, TMEM198, TMEM237, TNP1, TRAK2, VIL1
Module 1877: CEP170, DEFA1, HOOK1, HP, HSD17B7, NEB, PPIAL4D, USP24, ZDHHC11, ZNF626
Module 1878: CHST10, EFR3B, OCEL1, PRM2, RALY, RCN2, ZNF660
Module 1879: C8orf33, CDKN2AIP, GLI4, PGBD2, SH3BP5L, ZNF672, ZNF692
